BA-40-KU28_1uM
Homo sapiens, Harmonizome dataset NIBR DRUG-seq U2OS MoA Box Gene Expression Profiles

Dose=1uM (Novartis)

Set type: drug perturbation
Association: gene-drug perturbation associations by differential expression of gene following drug perturbation
Measurement: gene expression by RNA-seq

Increased expression (14):
- RPS8 (ribosomal protein S8)
- RPL11 (ribosomal protein L11)
- TPT1 (tumor protein, translationally-controlled 1)
- RPL3 (ribosomal protein L3)
- RPL12 (ribosomal protein L12)
- RPS4X (ribosomal protein S4 X-linked)
- CDKN3 (cyclin dependent kinase inhibitor 3)
- LDHB (lactate dehydrogenase B)
- TUBA1A (tubulin alpha 1a)
- RPL19 (ribosomal protein L19)
- EIF3L (eukaryotic translation initiation factor 3 subunit L)
- EIF1 (eukaryotic translation initiation factor 1)
- PCLAF (PCNA clamp associated factor)
- RPL23 (ribosomal protein L23)

Decreased expression (47):
- TAGLN (transgelin)
- SEC61A1 (SEC61 translocon subunit alpha 1)
- EIF5AL1 (eukaryotic translation initiation factor 5A like 1)
- SNRPB (small nuclear ribonucleoprotein polypeptides B and B1)
- NOC4L (nucleolar complex associated 4 homolog)
- PRPF8 (pre-mRNA processing factor 8)
- POLR2E (RNA polymerase II, I and III subunit E)
- RPL37A (ribosomal protein L37a)
- CCND3 (cyclin D3)
- THY1 (Thy-1 cell surface antigen)
- PLEC (plectin)
- AP2S1 (adaptor related protein complex 2 subunit sigma 1)
- UBE2C (ubiquitin conjugating enzyme E2 C)
- EEF1A2 (eukaryotic translation elongation factor 1 alpha 2)
- HSPB1 (heat shock protein family B (small) member 1)
- MAP7D1 (MAP7 domain containing 1)
- CALR (calreticulin)
- FXYD5 (FXYD domain containing ion transport regulator 5)
- NF2 (NF2, moesin-ezrin-radixin like (MERLIN) tumor suppressor)
- PTCD1 (pentatricopeptide repeat domain 1)
- AP1M1 (adaptor related protein complex 1 subunit mu 1)
- FUS (FUS DNA/RNA binding protein)
- PTOV1 (PTOV1 extended AT-hook containing adaptor protein)
- COX8A (cytochrome c oxidase subunit 8A)
- HSPA4 (heat shock protein family A (Hsp70) member 4)
- CLU (clusterin)
- ZMAT5 (zinc finger matrin-type 5)
- HSD17B10 (hydroxysteroid 17-beta dehydrogenase 10)
- CD81 (CD81 molecule)
- ASPSCR1 (ASPSCR1 tether for SLC2A4, UBX domain containing)
- SLC3A2 (solute carrier family 3 member 2)
- DTYMK (deoxythymidylate kinase)
- RPS15 (ribosomal protein S15)
- NDUFA9 (NADH:ubiquinone oxidoreductase subunit A9)
- PEX14 (peroxisomal biogenesis factor 14)
- ZYX (zyxin)
- GALK1 (galactokinase 1)
- IER3 (immediate early response 3)
- LMNA (lamin A/C)
- BCAR1 (BCAR1 scaffold protein, Cas family member)
- VPS28 (VPS28 subunit of ESCRT-I)
- TOMM40 (translocase of outer mitochondrial membrane 40)
- SLC75A1 (solute carrier family 75 member 1)
- DAPK3 (death associated protein kinase 3)
- CCT7 (chaperonin containing TCP1 subunit 7)
- RPS6KB2 (ribosomal protein S6 kinase B2)
- ASL (argininosuccinate lyase)
